# CPC019 MCF7 6H-BRD-A81282034-10.0

Organism: Homo sapiens
Source: Enrichr library LINCS L1000 Chem Pert
Set type: genes differentially expressed after treatment with a drug or compound
Resource: https://clue.io/

Up-regulated or higher (63):
- ABCA1 (ATP binding cassette subfamily A member 1)
- AGL (amylo-alpha-1,6-glucosidase and 4-alpha-glucanotransferase)
- AKAP13 (A-kinase anchoring protein 13)
- ALDOB (aldolase, fructose-bisphosphate B)
- AMT (aminomethyltransferase)
- AMZ2 (archaelysin family metallopeptidase 2)
- ANK2 (ankyrin 2)
- ANKRD12 (ankyrin repeat domain 12)
- AP2S1 (adaptor related protein complex 2 subunit sigma 1)
- APBB2 (amyloid beta precursor protein binding family B member 2)
- ARHGEF6 (Rac/Cdc42 guanine nucleotide exchange factor 6)
- ASAH1 (N-acylsphingosine amidohydrolase 1)
- ASRGL1 (asparaginase and isoaspartyl peptidase 1)
- B3GALT1 (beta-1,3-galactosyltransferase 1)
- BCAT2 (branched chain amino acid transaminase 2)
- BNC2 (basonuclin zinc finger protein 2)
- C12orf43 (chromosome 12 open reading frame 43)
- C2orf68 (chromosome 2 open reading frame 68)
- CASKIN2 (CASK interacting protein 2)
- CCR9 (C-C motif chemokine receptor 9)
- CD68 (CD68 molecule)
- CD81 (CD81 molecule)
- CDHR1 (cadherin related family member 1)
- CHD3 (chromodomain helicase DNA binding protein 3)
- CLN3 (CLN3 lysosomal/endosomal transmembrane protein, battenin)
- CPNE6 (copine 6)
- CPS1-IT1 (CPS1 intronic transcript 1)
- CRY2 (cryptochrome circadian regulator 2)
- DUSP6 (dual specificity phosphatase 6)
- EIF3A (eukaryotic translation initiation factor 3 subunit A)
- ELAVL1 (ELAV like RNA binding protein 1)
- EP300 (EP300 lysine acetyltransferase)
- ERGIC3 (ERGIC and golgi 3)
- ERLIN1 (ER lipid raft associated 1)
- GBE1 (1,4-alpha-glucan branching enzyme 1)
- GNAS (GNAS complex locus)
- HSPH1 (heat shock protein family H (Hsp110) member 1)
- HTR3A (5-hydroxytryptamine receptor 3A)
- IGHM (immunoglobulin heavy constant mu)
- IGSF9B (immunoglobulin superfamily member 9B)
- INVS (inversin)
- KCND3 (potassium voltage-gated channel subfamily D member 3)
- LOC100170939
- LOXL1 (lysyl oxidase like 1)
- LYRM1 (LYR motif containing 1)
- MAIP1 (matrix AAA peptidase interacting protein 1)
- MAPKBP1 (mitogen-activated protein kinase binding protein 1)
- MBNL2 (muscleblind like splicing regulator 2)
- METTL4 (methyltransferase 4, N6-adenosine)
- NOC2L (NOC2 like nucleolar associated transcriptional repressor)
- PRR5 (proline rich 5)
- PTK2B (protein tyrosine kinase 2 beta)
- RETREG2 (reticulophagy regulator family member 2)
- RNF34 (ring finger protein 34)
- RPAP1 (RNA polymerase II associated protein 1)
- SH3BP5 (SH3 domain binding protein 5)
- SLC27A3 (solute carrier family 27 member 3)
- SYNGR3 (synaptogyrin 3)
- TMEM258 (transmembrane protein 258)
- USP14 (ubiquitin specific peptidase 14)
- VIPAS39 (VPS33B interacting protein, apical-basolateral polarity regulator, spe-39 homolog)
- XK (X-linked Kx blood group antigen, Kell and VPS13A binding protein)
- ZNF586 (zinc finger protein 586)

Down-regulated or lower (60):
- NRF1 (nuclear respiratory factor 1)
- PDE4DIP (phosphodiesterase 4D interacting protein)
- BET1 (Bet1 golgi vesicular membrane trafficking protein)
- CALM1 (calmodulin 1)
- CPSF7 (cleavage and polyadenylation specific factor 7)
- LHCGR (luteinizing hormone/choriogonadotropin receptor)
- CDK10 (cyclin dependent kinase 10)
- MPP3 (MAGUK p55 scaffold protein 3)
- ANO10 (anoctamin 10)
- ABCA6 (ATP binding cassette subfamily A member 6)
- MT1G (metallothionein 1G)
- CD63 (CD63 molecule)
- CCNC (cyclin C)
- CHML (CHM like Rab escort protein)
- GRM5 (glutamate metabotropic receptor 5)
- HBB (hemoglobin subunit beta)
- NRG1 (neuregulin 1)
- ANK1 (ankyrin 1)
- PPIL2 (peptidylprolyl isomerase like 2)
- RAB11B (RAB11B, member RAS oncogene family)
- BMP7 (bone morphogenetic protein 7)
- NPRL3 (NPR3 like, GATOR1 complex subunit)
- MEIS3P1 (Meis homeobox 3 pseudogene 1)
- LSM14A (LSM14A mRNA processing body assembly factor)
- CCDC40 (coiled-coil domain 40 molecular ruler complex subunit)
- SYNE2 (spectrin repeat containing nuclear envelope protein 2)
- NPHP4 (nephrocystin 4)
- EN1 (engrailed homeobox 1)
- LDAH (lipid droplet associated hydrolase)
- PREPL (prolyl endopeptidase like)
- SOS2 (SOS Ras/Rho guanine nucleotide exchange factor 2)
- KCNQ2 (potassium voltage-gated channel subfamily Q member 2)
- CEP85 (centrosomal protein 85)
- SPAG7 (sperm associated antigen 7)
- NBR1 (NBR1 autophagy cargo receptor)
- WSB2 (WD repeat and SOCS box containing 2)
- APRT (adenine phosphoribosyltransferase)
- CALU (calumenin)
- MAP2K2 (mitogen-activated protein kinase kinase 2)
- ATP1B1 (ATPase Na+/K+ transporting subunit beta 1)
- ADAMTS7 (ADAM metallopeptidase with thrombospondin type 1 motif 7)
- CAPN9 (calpain 9)
- MTMR7 (myotubularin related protein 7)
- ZNF83 (zinc finger protein 83)
- ACOX1 (acyl-CoA oxidase 1)
- EHD2 (EH domain containing 2)
- ECEL1 (endothelin converting enzyme like 1)
- MARS1 (methionyl-tRNA synthetase 1)
- NCR3 (natural cytotoxicity triggering receptor 3)
- NPAS2 (neuronal PAS domain protein 2)
- HMOX1 (heme oxygenase 1)
- CBFA2T2 (CBFA2/RUNX1 partner transcriptional co-repressor 2)
- GPX1 (glutathione peroxidase 1)
- ZNF821 (zinc finger protein 821)
- ZNF862 (zinc finger protein 862)
- MPZL1 (myelin protein zero like 1)
- CYP51A1 (cytochrome P450 family 51 subfamily A member 1)
- ARHGAP33 (Rho GTPase activating protein 33)
- DIMT1 (DIM1 rRNA methyltransferase and ribosome maturation factor)
- TAF6 (TATA-box binding protein associated factor 6)
